CPC006 VCAP 24H-dorsomorphin dihydrochloride-10.0
Homo sapiens, Enrichr library LINCS L1000 Chem Pert

Set type: genes differentially expressed after treatment with a drug or compound
Resource: https://clue.io/

Up-regulated or higher (84):
- ADH5 (alcohol dehydrogenase 5 (class III), chi polypeptide)
- MPC2 (mitochondrial pyruvate carrier 2)
- IFNGR1 (interferon gamma receptor 1)
- LINC00115 (long independently transcribed non-coding RNA 115)
- XBP1 (X-box binding protein 1)
- COL10A1 (collagen type X alpha 1 chain)
- NOTCH1 (notch receptor 1)
- ZKSCAN5 (zinc finger with KRAB and SCAN domains 5)
- DNAH9 (dynein axonemal heavy chain 9)
- CRISP1 (cysteine rich secretory protein 1)
- LDB3 (LIM domain binding 3)
- PPARG (peroxisome proliferator activated receptor gamma)
- CACNG5 (calcium voltage-gated channel auxiliary subunit gamma 5)
- COL1A1 (collagen type I alpha 1 chain)
- NPAS1 (neuronal PAS domain protein 1)
- APOOL (apolipoprotein O like)
- HDGFL3 (HDGF like 3)
- CORT (cortistatin)
- TPM1 (tropomyosin 1)
- ELF5 (E74 like ETS transcription factor 5)
- DDX18 (DEAD-box helicase 18)
- ARHGAP28 (Rho GTPase activating protein 28)
- FKBP1A (FKBP prolyl isomerase 1A)
- PMVK (phosphomevalonate kinase)
- RRP8 (ribosomal RNA processing 8)
- CLCN7 (Cl-/H+ antiporter 7)
- GADD45A (growth arrest and DNA damage inducible alpha)
- CA12 (carbonic anhydrase 12)
- PLXDC1 (plexin domain containing 1)
- IFNA2 (interferon alpha 2)
- SPR (sepiapterin reductase)
- NR0B1 (nuclear receptor subfamily 0 group B member 1)
- DLGAP4 (DLG associated protein 4)
- FGF4 (fibroblast growth factor 4)
- EP400 (E1A binding protein p400)
- FAM234B (family with sequence similarity 234 member B)
- GLO1 (glyoxalase I)
- NUDT7 (nudix hydrolase 7)
- FAM13B (family with sequence similarity 13 member B)
- DICER1 (dicer 1, ribonuclease III)
- CD6 (CD6 molecule)
- DYNC1LI1 (dynein cytoplasmic 1 light intermediate chain 1)
- NAXD (NAD(P)HX dehydratase)
- MRPL24 (mitochondrial ribosomal protein L24)
- MALT1 (MALT1 paracaspase)
- NR0B2 (nuclear receptor subfamily 0 group B member 2)
- ATP8A1 (ATPase phospholipid transporting 8A1)
- CLOCK (clock circadian regulator)
- NFIL3 (nuclear factor, interleukin 3 regulated)
- BTBD2 (BTB domain containing 2)
- JUN (Jun proto-oncogene, AP-1 transcription factor subunit)
- RAP2A (RAP2A, member of RAS oncogene family)
- CBFA2T2 (CBFA2/RUNX1 partner transcriptional co-repressor 2)
- HTT (huntingtin)
- CALM1 (calmodulin 1)
- GNPDA1 (glucosamine-6-phosphate deaminase 1)
- KCNK1 (potassium two pore domain channel subfamily K member 1)
- EHD1 (EH domain containing 1)
- ARIH2 (ariadne RBR E3 ubiquitin protein ligase 2)
- FBXO9 (F-box protein 9)
- HTR5A (5-hydroxytryptamine receptor 5A)
- G6PC2 (glucose-6-phosphatase catalytic subunit 2)
- CCDC92 (coiled-coil domain containing 92)
- EPHA3 (EPH receptor A3)
- NCK2 (NCK adaptor protein 2)
- HLA-DMA (major histocompatibility complex, class II, DM alpha)
- BATF (basic leucine zipper ATF-like transcription factor)
- ANKRD12 (ankyrin repeat domain 12)
- LINC00472 (long independently transcribed non-coding RNA 472)
- AOC2 (amine oxidase copper containing 2)
- ATRX (ATRX chromatin remodeler)
- DSG2 (desmoglein 2)
- CPNE6 (copine 6)
- CFAP45 (cilia and flagella associated protein 45)
- OR10J1 (olfactory receptor family 10 subfamily J member 1)
- LST1 (leukocyte specific transcript 1)
- HNF4A (hepatocyte nuclear factor 4 alpha)
- LSM14A (LSM14A mRNA processing body assembly factor)
- BTG2 (BTG anti-proliferation factor 2)
- EGOT (eosinophil granule ontogeny transcript)
- HNRNPF (heterogeneous nuclear ribonucleoprotein F)
- CDK2 (cyclin dependent kinase 2)
- CD81 (CD81 molecule)
- RAB5A (RAB5A, member RAS oncogene family)

Down-regulated or lower (97):
- ABCC6 (ATP binding cassette subfamily C member 6)
- ABI2 (abl interactor 2)
- ABR (ABR activator of RhoGEF and GTPase)
- ACSBG1 (acyl-CoA synthetase bubblegum family member 1)
- AGK (acylglycerol kinase)
- AHCYL2 (adenosylhomocysteinase like 2)
- AKT1 (AKT serine/threonine kinase 1)
- ALDOA (aldolase, fructose-bisphosphate A)
- AMPD3 (adenosine monophosphate deaminase 3)
- ANK1 (ankyrin 1)
- ANK2 (ankyrin 2)
- ANKRD2 (ankyrin repeat domain 2)
- ANKRD27 (ankyrin repeat domain 27)
- ANXA2P3 (annexin A2 pseudogene 3)
- APEH (acylaminoacyl-peptide hydrolase)
- APOE (apolipoprotein E)
- ARG1 (arginase 1)
- ARHGAP25 (Rho GTPase activating protein 25)
- ATP2C1 (ATPase secretory pathway Ca2+ transporting 1)
- ATP6V0C (ATPase H+ transporting V0 subunit c)
- ATP8B2 (ATPase phospholipid transporting 8B2)
- BAZ2A (bromodomain adjacent to zinc finger domain 2A)
- BMAL1 (basic helix-loop-helix ARNT like 1)
- BRD3 (bromodomain containing 3)
- BTN3A1 (butyrophilin subfamily 3 member A1)
- CACNA1A (calcium voltage-gated channel subunit alpha1 A)
- CALM3 (calmodulin 3)
- CAPG (capping actin protein, gelsolin like)
- CAPNS1 (calpain small subunit 1)
- CD164 (CD164 molecule)
- CD44 (CD44 molecule (IN blood group))
- CD84 (CD84 molecule)
- CDKN2D (cyclin dependent kinase inhibitor 2D)
- CEBPD (CCAAT enhancer binding protein delta)
- CENPQ (centromere protein Q)
- CLEC1B (C-type lectin domain family 1 member B)
- CLTB (clathrin light chain B)
- COL5A1 (collagen type V alpha 1 chain)
- COPS8 (COP9 signalosome subunit 8)
- DBT (dihydrolipoamide branched chain transacylase E2)
- DHX38 (DEAH-box helicase 38)
- DNTT (DNA nucleotidylexotransferase)
- DOCK5 (dedicator of cytokinesis 5)
- DRD3 (dopamine receptor D3)
- EGR4 (early growth response 4)
- FAM120A (family with sequence similarity 120 member A)
- FERMT2 (FERM domain containing kindlin 2)
- FLJ11292
- FPR1 (formyl peptide receptor 1)
- FUBP1 (far upstream element binding protein 1)
- GAR1 (GAR1 ribonucleoprotein)
- GFI1B (growth factor independent 1B transcriptional repressor)
- GPATCH3 (G-patch domain containing 3)
- GRM4 (glutamate metabotropic receptor 4)
- GSTA1 (glutathione S-transferase alpha 1)
- H2AZ2 (H2A.Z variant histone 2)
- H2BC8 (H2B clustered histone 8)
- HAO1 (hydroxyacid oxidase 1)
- HAUS6 (HAUS augmin like complex subunit 6)
- HGF (hepatocyte growth factor)
- HSPG2 (heparan sulfate proteoglycan 2)
- IGFBP1 (insulin like growth factor binding protein 1)
- IHH (Indian hedgehog signaling molecule)
- IL1B (interleukin 1 beta)
- IL1R1 (interleukin 1 receptor type 1)
- IL27RA (interleukin 27 receptor subunit alpha)
- ITGB5 (integrin subunit beta 5)
- KCNS3 (potassium voltage-gated channel modifier subfamily S member 3)
- LAMP2 (lysosome associated membrane protein 2)
- LOC1720
- LONP2 (lon peptidase 2, peroxisomal)
- LRRC15 (leucine rich repeat containing 15)
- MBNL1 (muscleblind like splicing regulator 1)
- MFNG (MFNG O-fucosylpeptide 3-beta-N-acetylglucosaminyltransferase)
- NIBAN1 (niban apoptosis regulator 1)
- NR4A2 (nuclear receptor subfamily 4 group A member 2)
- NRIP1 (nuclear receptor interacting protein 1)
- PAF1 (PAF1 component of Paf1/RNA polymerase II complex)
- PAK4 (p21 (RAC1) activated kinase 4)
- PPP6R1 (protein phosphatase 6 regulatory subunit 1)
- PPWD1 (peptidylprolyl isomerase domain and WD repeat containing 1)
- PSMG1 (proteasome assembly chaperone 1)
- PTMA (prothymosin alpha)
- RPS6KA1 (ribosomal protein S6 kinase A1)
- RRN3 (RNA polymerase I transcription factor RRN3)
- SERPINA6 (serpin family A member 6)
- SKP1 (S-phase kinase associated protein 1)
- SMARCA4 (SWI/SNF related BAF chromatin remodeling complex subunit ATPase 4)
- SMNDC1 (survival motor neuron domain containing 1)
- STAT5B (signal transducer and activator of transcription 5B)
- STEAP1B (STEAP family member 1B)
- SUGCT (succinyl-CoA:glutarate-CoA transferase)
- TFDP1 (transcription factor Dp-1)
- TM9SF1 (transmembrane 9 superfamily member 1)
- TRIB1 (tribbles pseudokinase 1)
- VPS28 (VPS28 subunit of ESCRT-I)
- ZNF407 (zinc finger protein 407)
